Gene list: Genes Up-Regulated In Influence Of Spt4 Deletion On Expression In Yeasts (Biological Repeat 1) GSE33497
Species: Homo sapiens
Database: Enrichr library HDSigDB Human 2021
Study: GSE33497
Set type: gene signatures collected for Huntington's disease research
Resource: https://www.hdinhd.org/

Genes (207):
ACOD1, ADCK2, AKR1A1, AKR1E2, ANAPC1, AQP3, ATG2B, ATG3, ATP7A, ATP7B, BCAT1, BCAT2, BCKDK, BUB1, BUB1B, CCNH, CDC25A, CDYL, CDYL2, CHAC1, CHAC2, CHAT, CHCHD10, CHCHD2, CHCHD2P9,
CILK1, CLTC, COQ4, COQ9, COX19, COX6A1, COX6A2, CPT2, CRAT, CRLS1, CRY2, CTDNEP1, DCAF7, DDI1, DDI2, DDX46, ENO1, ENO2, ESD, FA2H, FAF1, FAF2, FBP1, FBP2, FDFT1,
GALE, GALK2, GALT, GCK, GDPD1, GDPD3, GPATCH11, GSK3A, GSK3B, GYS1, GYS2, HAAO, HACL1, HAGH, HAGHL, HECTD2, HIKESHI, HK1, HMCES, HORMAD1, HORMAD2, HSPA9, IDH3A, LCMT1, LPIN3,
LUC7L, LUC7L2, LYRM4, MAEA, MCCC1, MED31, MINPP1, MPC1, MPC2, MRS2, MUS81, NAE1, NPC1, NPC1L1, PCSK9, PDPK1, PDPK2P, PEMT, PEX2, PEX5, PEX5L, PFKFB1, PFKFB2, PFKFB3, PFKFB4,
PGLS, PGM2, PGM2L1, PICALM, PIP4K2C, PIP5K1A, PPID, PPME1, PPP2R2A, PPP2R2B, PPP2R2C, PPP2R2D, PRELID3A, PRELID3B, PRKACA, PRKACB, PRKAR1B, PRKAR2A, PRKAR2B, PSMD9, PTPA, PTRH1, QPRT, RAB5A, RAB5B,
RAD51, RAD54L, RBX1, RFX2, RMND5A, RMND5B, RRM1, RTN4IP1, SDHA, SDHAF2, SDHC, SDS, SDSL, SGK2, SLC16A10, SLC16A11, SLC16A12, SLC16A13, SLC16A2, SLC16A3, SLC16A5, SLC16A6, SLC16A7, SLC25A16, SLC25A21,
SLC26A11, SLC2A14, SLC2A3, SLC36A1, SLC39A13, SLC39A7, SLC3A1, SLC47A1, SLC47A2, SLC5A5, SLC66A1, SLC7A10, SLC7A11, SLC7A13, SLC7A5, SLC7A6, SLC7A7, SLC7A8, SLC7A9, SNAP91, SORD, SORL1, SORT1, SRXN1, STX18,
TAMM41, TANGO2, TCP11, TCP11L1, TCP11L2, TCP11X2, TIPRL, TMBIM1, TMBIM4, TRAPPC5, TRIP13, TTC39A, TTC39C, UBE2D1, UBE2H, UBXN7, UGP2, UQCRFS1, UQCRFS1P1, USP14, VAMP7, VDAC1, VDAC2, VDAC3, WDR45B,
WIPI1, XPC, YTHDF2, ZFAND1, ZNF267, ZNF836, ZNF841
